# OLFML2B

Organism: Homo sapiens
Source: CM4AI KOLF21J CRISPRi Gene Perturbation Atlas, Harmonizome

Up-regulated genes (247):
ALOX15, PKD2, TSPAN3, ARL6IP4, TWIST1, OR6J1, NSMCE2, TIMM22, DCHS2, CDHR4, TLDC2, ELP4, ANGPTL6, PNMA8B, WNK4, GPR150, YPEL1, CADPS2, HHIPL2, NUP188, PCDHGB5, SPATS1, GNRHR, RPLP2, DSPP,
PLXNC1, MEX3D, CTSE, VIM, RNF181, GPRASP3, C7orf78, VSIG10L2, FBXL16, AK7, AADACL3, TRPM1, DDC, ANGPTL3, ABCA13, SCNN1B, BCLAF1, NKX2-2, ZACN, GPRC5A, GUCY2F, FOXR1, CPHXL, MAOB, ACKR5,
KDM4C, LYPD3, PER1, ACOT12, TLE6, BMAL2, ISM2, TXLNB, GPBAR1, ODAD1, IL36R, CABP2, CD19, TCERG1L, RPS15A, CTSO, ZNF107, APOA1, RNF113B, ITPKA, POTEJ, TRIQK, CRHBP, GLB1L, ZNF415,
JSRP1, PRRT4, CLCN5, GLT1D1, COL15A1, NECTIN4, SERPINB10, KCNRG, TUBGCP4, ADI1, TMEM108, NR4A2, BRD4, CFAP45, TRPV2, CLCF1, VAX2, PRR11, KLK14, IRX3, ARL8B, VXN, TRIB3, SLC16A11, GTF3C5,
TMEM272, BCL7C, ANKRD63, GFI1, STC1, FGD3, C2orf72, LY6G6D, ENTPD2, STAP1, FGF16, GALR1, SPATA46, CARD9, ISOC2, CRB1, HGD, MCHR1, SERPINA12, ZFP62, PPFIA1, DMRT1, SPACDR, CUZD1, CDK9,
WEE2, CPED1, CER1, SLC23A2, ATP2B3, RAB37, MKNK2, TEKT2, LDB3, ZNF385B, PCDHGA11, LOC122526780, HNRNPAB, LITAFD, PACRG, ARHGAP44, PDE6G, SFTPB, ATRN, SLC37A2, SLC22A24, WDR48, EHD2, PDCD1LG2, ACP4,
SBSN, FAM228A, FOSL1, CFC1, SURF6, CXCL13, TG, RBP4, SLITRK1, IFNK, FAM209B, NTRK2, LY6L, PEAR1, NELFCD, CIROP, RUMY2, LDHC, TYRP1, KRT81, RGL4, HYDIN, SLC17A3, DNAAF6, ANGPTL5,
GATA3, GRM2, GLYATL1B, KLK6, LMBR1, GGT5, ADAMTSL5, LCN15, TRPV6, PSORS1C2, KCNC2, DMRTB1, TOR1B, ADGB, ABHD15, RAB7B, RSAD1, FUT6, FGF9, COL8A2, AQP3, PIWIL1, PTGER1, KCNE1, FPR1,
ANKS4B, TAFA1, LY96, LGSN, EEF1A1, LRRC24, UGT2B4, DCST1, SF3B5, PDIA6, FAM131C, PRH2, KCNK7, AZIN2, MIEF2, GOLGA6C, AKR1D1, BIRC6, SIM1, ATP5MK, C1orf141, ZIC3, SPATA31C2, LRRC61, WASHC1,
B4GALNT4, BIRC7, SPTBN5, CYP2C19, MKRN3, EDN3, VIT, NOTUM, SMIM41, CCDC70, KLHL33, DEFB124, POLE3, NXPH3, OR5V1, NCMAP, ZNF416, CFAP47, ENDOU, NPIPB15, PRDM10, PPAN
